Organism: Homo sapiens
Source: Enrichr library LINCS L1000 Chem Pert
Set type: genes differentially expressed after treatment with a drug or compound
Resource: https://clue.io/

Up-regulated or higher (35):
- A2M (alpha-2-macroglobulin)
- ABCA1 (ATP binding cassette subfamily A member 1)
- ADH1B (alcohol dehydrogenase 1B (class I), beta polypeptide)
- AKR1C1 (aldo-keto reductase family 1 member C1)
- AKR1C2 (aldo-keto reductase family 1 member C2)
- BCL11A (BCL11 transcription factor A)
- CAST (calpastatin)
- CD36 (CD36 molecule (CD36 blood group))
- CELF2 (CUGBP Elav-like family member 2)
- CFB (complement factor B)
- COCH (cochlin)
- CYBRD1 (cytochrome b reductase 1)
- DNAJB6 (DnaJ heat shock protein family (Hsp40) member B6)
- ETS2 (ETS proto-oncogene 2, transcription factor)
- FABP4 (fatty acid binding protein 4)
- FGFR2 (fibroblast growth factor receptor 2)
- GCLC (glutamate-cysteine ligase catalytic subunit)
- IGHM (immunoglobulin heavy constant mu)
- IGKV4-1 (immunoglobulin kappa variable 4-1)
- IRS2 (insulin receptor substrate 2)
- LTF (lactotransferrin)
- NID1 (nidogen 1)
- NUAK1 (NUAK family kinase 1)
- ORC1 (origin recognition complex subunit 1)
- PCK1 (phosphoenolpyruvate carboxykinase 1)
- PLA2G4A (phospholipase A2 group IVA)
- PLXNC1 (plexin C1)
- REEP1 (receptor accessory protein 1)
- S100P (S100 calcium binding protein P)
- SOCS2 (suppressor of cytokine signaling 2)
- STOM (stomatin)
- STON1 (stonin 1)
- TCF7L2 (transcription factor 7 like 2)
- TFAP2A (transcription factor AP-2 alpha)
- TRIM2 (tripartite motif containing 2)

Down-regulated or lower (41):
EPHA3 ERAP2 RPS27L MAPT CA12 ALDOA TNC NAP1L1 CXCL8 ENOPH1 DNAJC10 EEF1A2 KCNJ16 HSPA6 PAX8 MSX1 CRK BIRC3 ICAM1 RBP1 DNAJB1 EIF5A SORD PHLDA2 ANP32E
CCL2 ANKRD6 BNIP3 MYBPC1 FABP7 SH3YL1 HILPDA SEL1L3 LOC100505650 SCD5 DDIT4 SPINT2 FKBP10 DEFB1 TIAM1 RHOB

Gene set: LJP005 HA1E 24H-GSK-690693-10
